Organism: Homo sapiens
Source: Enrichr library LINCS L1000 Chem Pert
Set type: genes differentially expressed after treatment with a drug or compound
Resource: https://clue.io/

Up-regulated or higher (61):
- NSUN6 (NOP2/Sun RNA methyltransferase 6)
- SLC25A13 (solute carrier family 25 member 13)
- AGER (advanced glycosylation end-product specific receptor)
- ID4 (inhibitor of DNA binding 4)
- CASQ2 (calsequestrin 2)
- PPFIBP2 (PPFIB scaffold protein 2)
- CNOT8 (CCR4-NOT transcription complex subunit 8)
- LOC100508797
- MRPL24 (mitochondrial ribosomal protein L24)
- HBS1L (HBS1 like translational GTPase)
- ACTB (actin beta)
- ZNF329 (zinc finger protein 329)
- PPIA (peptidylprolyl isomerase A)
- GART (phosphoribosylglycinamide formyltransferase, phosphoribosylglycinamide synthetase, phosphoribosylaminoimidazole synthetase)
- ASRGL1 (asparaginase and isoaspartyl peptidase 1)
- DOCK6 (dedicator of cytokinesis 6)
- CAPN9 (calpain 9)
- NFKBIE (NFKB inhibitor epsilon)
- MSX1 (msh homeobox 1)
- NR4A3 (nuclear receptor subfamily 4 group A member 3)
- ATXN2L (ataxin 2 like)
- ITGA7 (integrin subunit alpha 7)
- TCF3 (transcription factor 3)
- EID1 (EP300 interacting inhibitor of differentiation 1)
- ATP2B1 (ATPase plasma membrane Ca2+ transporting 1)
- ACOX1 (acyl-CoA oxidase 1)
- ABR (ABR activator of RhoGEF and GTPase)
- KCNMA1 (potassium calcium-activated channel subfamily M alpha 1)
- APOE (apolipoprotein E)
- PHC1 (polyhomeotic homolog 1)
- NOS2 (nitric oxide synthase 2)
- HSPA1L (heat shock protein family A (Hsp70) member 1 like)
- NEU2 (neuraminidase 2)
- CIB2 (calcium and integrin binding family member 2)
- CGA (glycoprotein hormones, alpha polypeptide)
- ADRB2 (adrenoceptor beta 2)
- DTL (denticleless E3 ubiquitin protein ligase adapter)
- CPSF7 (cleavage and polyadenylation specific factor 7)
- YRDC (yrdC N6-threonylcarbamoyltransferase domain containing)
- IDH3B (isocitrate dehydrogenase (NAD(+)) 3 non-catalytic subunit beta)
- IL6ST (interleukin 6 cytokine family signal transducer)
- TBC1D1 (TBC1 domain family member 1)
- IFI44L (interferon induced protein 44 like)
- IGFALS (insulin like growth factor binding protein acid labile subunit)
- ZNF821 (zinc finger protein 821)
- ABCE1 (ATP binding cassette subfamily E member 1)
- NPR2 (natriuretic peptide receptor 2)
- RIPOR1 (RHO family interacting cell polarization regulator 1)
- OLFML2B (olfactomedin like 2B)
- APC2 (APC regulator of Wnt signaling pathway 2)
- HNRNPA3 (heterogeneous nuclear ribonucleoprotein A3)
- DDX27 (DEAD-box helicase 27)
- DPT (dermatopontin)
- PTPN22 (protein tyrosine phosphatase non-receptor type 22)
- NPAS1 (neuronal PAS domain protein 1)
- XIST (X inactive specific transcript)
- TGFBR2 (transforming growth factor beta receptor 2)
- ZNF83 (zinc finger protein 83)
- IER3IP1 (immediate early response 3 interacting protein 1)
- IL22RA1 (interleukin 22 receptor subunit alpha 1)
- ARG1 (arginase 1)

Down-regulated or lower (96):
BICD2, HEG1, GAPVD1, GABRA4, IQGAP1, FDFT1, FUT3, BHLHE40, EED, ADAMTS2, ESPL1, KIF14, FOXG1, ZBTB3, HCG4B, CTRL, CASP3, EGFR, PHGDH, HSPH1, CASP10, ARID5B, BTG3, WASHC5, MMP1,
ADAM23, NNT, VIPAS39, LPGAT1, CASP6, PSPH, FLOT1, CHTOP, CCN2, OXA1L, CAPNS1, HFE, ARHGAP25, FGA, BABAM2, CALM1, ALX3, JMJD6, CRB1, AQP1, JADE2, ADH5, ADH7, GOLPH3L, HDAC6,
ARHGEF7, ANGPTL2, APEH, AMDHD2, SKIC2, CEP85, FAM162A, AKAP8, CENPC, ICAM1, NOSIP, MELK, CNTN5, SFN, BBX, FKBP4, CLDN7, ATP13A3, COL9A2, IKBKE, DEPDC5, GPR107, AASS, CCND3, EVL,
PAXBP1, ABCF1, AMACR, ARHGAP28, C11orf71, CTF1, NRG1, ATP5F1D, AP3S2, ATXN7L1, EML3, ARL4D, CA4, FAM149B1, STAT3, JPT2, KLHL21, PPAT, CARMIL1, DERA, SH3BP5

Gene set: CPC017 A375 6H-daunorubicin-10.0
